Gene set: AB-90-YR46_0.01uM
Species: Homo sapiens
Database: Harmonizome dataset NIBR DRUG-seq U2OS MoA Box Gene Expression Profiles
Description: Dose=0.01uM, Prazosin, ADRA1B antagonist;Apoptosis Inducers;CDK1 Inhibitors targeting ADRA1B, CDK1 (Novartis, 4893)
Link: https://pubchem.ncbi.nlm.nih.gov/compound/4893
Set type: drug perturbation
Association: gene-drug perturbation associations by differential expression of gene following drug perturbation
Measurement: gene expression by RNA-seq

Increased expression (6):
- CCNI (cyclin I)
- SMARCC2 (SWI/SNF related BAF chromatin remodeling complex subunit C2)
- PRR11 (proline rich 11)
- ZCRB1 (zinc finger CCHC-type and RNA binding motif containing 1)
- SET (SET nuclear proto-oncogene)
- SOX4 (SRY-box transcription factor 4)

Decreased expression (5):
- MYL6 (myosin light chain 6)
- ZNF740 (zinc finger protein 740)
- SF3B6 (splicing factor 3b subunit 6)
- MAGED1 (MAGE family member D1)
- NFKBIA (NFKB inhibitor alpha)
